# BRD-K69840642_HDAC6 inhibitor ISOX_H1299_6.0_h_10.0_um

Organism: Homo sapiens
Source: Harmonizome dataset LINCS L1000 CMAP Signatures of Differentially Expressed Genes for Small Molecules
Set type: small molecule perturbation
Association: gene-small molecule associations by differential expression of gene following small molecule perturbation
Measurement: gene expression by L1000 assay

Increased expression (93):
1060P11.3, ABAT, ACOT7, ADIRF, ADRB2, AKAP12, AKR1B10, ARHGAP29, ATP1B3, CAV1, CAV2, CCND3, CD40, CDKN1A, CDKN1C, CHST15, CLDN5, COL10A1, COL9A3, CPE, DAPK1, DEPP1, DHRS2, DLK1, DNAJC6,
EIF5A, FABP5, FADS3, FKBP1B, GATM, GLRX, GNAI1, GOLM1, GSTA4, HECA, HPGD, HSPA1A, IER3, IFNGR1, IGFBP3, IGFBP5, ISG15, ITM2A, ITM2C, JAG1, KCTD5, LAPTM5, LBH, MAOB, MFAP4,
MT1E, MT1F, MT1M, MT1X, MXRA7, NAMPT, NMU, OLFM1, OPN3, PAX5, PCSK5, PEG10, PPP2R5E, PSAT1, PXDN, RAB31, RAP1GAP, RGS2, RHOB, RIOK3, RTN2, SEPTIN6, SERPINA3, SERPINB9, SERPINE2,
SGK1, SLC1A1, SNN, SPARCL1, SPP1, SRGN, TBPL1, TFPI, TIMP3, TLE4, TMEM100, TMSB15A, TSPAN13, TSPAN7, WASF1, WFS1, WLS, ZMIZ1

Decreased expression (53):
ADD3 AK4 ALG5 ANK3 ARHGAP1 ATF5 ATP1B1 BST2 CMAHP CXCL10 CXCL14 DKK1 ELF5 FOSL1 GBE1 H4C3 HOXB2 IDO1 IGFBP7 JADE2 KANK1 KEAP1 KLK11 KMT5B LDLR
LXN MECOM MLPH MSH6 MUC16 MYOF NIBAN1 NME4 NUCKS1 OBSL1 OPHN1 PCNA PLK1 PTPRO RPL38 RPS11 RRP8 SLC7A11 SLPI SOX9 SUV39H1 THBS1 TUG1 UFC1 USP1
VEGFA WEE1 XIST
